Promoters Enhancers Carbon Nanotube GSE70386 1
Mus musculus, Enrichr library RNAseq Automatic GEO Signatures Mouse

Study: GSE70386
Set type: genes differentially expressed between conditions of a GEO RNA-seq study

Up-regulated or higher (250):
Trip10, Ehd3, Fscn1, Ppp1r9b, Osgin1, Adamts14, Ppp1r18, Cd63, Rgcc, Vapa, Rnf39, Icam1, Ccn2, Nudt19, Rasl10b, Ampd3, Coro2a, C130050O18Rik, 1600014C10Rik, Ccr1, Tns1, Fmo2, Saa3, Tle1, Ppl,
Actn1, Ccl2, Saa1, Trmt6, Marco, Spaar, Socs2, Stard5, Dpysl5, Slco2a1, Mcoln2, Pfkfb3, Wfdc17, Ubtd1, Birc3, Stk36, Spon1, Csf1, Eci2, Krt7, Ptges, Itgam, Zc3h12a, Myd88, Serpina3c,
Tgm2, Timp1, Snta1, Osm, Mnmip1, Eif4a1, Lilrb4a, Rbm3, Ly6g6c, Svep1, Clec5a, Pbx4, Serpinb9b, Kalrn, Cxcl17, Pcdh20, Vmp1, Ch25h, Lipt1, Tspan11, Arid5a, Tmem125, Xdh, Ppp1r21, Fstl3,
Tspan4, Frmd5, Rgs16, Cdk16, Shc1, Hmox1, Phyhd1, Aldh1a3, Tigit, Orai1, Ino80c, Coq8b, Tnfsf9, Porcn, Adamts15, Galnt15, F3, Rad18, Ahcyl1, Pgf, Serpina3m, F10, Col4a2, Pim1, Bcar3,
Furin, Il1b, Cilk1, Tacstd2, Sema6b, Cdk18, Tmem37, Myrip, Gadd45g, Mt1, Saa2, Il4ra, Il18bp, Slc39a2, Adamts4, Abcb9, Gdpd2, Hs3st1, Trpv6, Mt2, Ube2d3, Cd300lf, Syt12, Plcb4, Retnla,
Kctd9, Mmp19, Gtf2f1, Gpr146, Angptl4, Amer1, Vcf1, Slc7a5, Akr1b8, C5ar1, Ccl7, Tc2n, Sectm1b, Tmem213, Lrg1, Prss22, Socs3, Gm10309, 2200002D01Rik, Ly6a, Serpina3n, Lrrc59, Cdc42ep4, Sphk1, Cd14,
Cldn2, Coxfa4l3, Slpi, Bcl2a1b, Tgfbr3, Cxcl1, Tm9sf1, Gsta3, Ctsh, Sbno2, Tuba8, Tacc1, Cxcr2, Efhd2, Tinagl1, Scnn1g, Fosl1, Slc3a2, Cradd, Junb, Serpina3f, Arg1, Eif4g1, Hrct1, Sprr1a,
Il1r2, Il24, Cdkn1a, Anxa3, Tead3, 1700088E04Rik, Rin3, Amotl2, Drap1, Atp1b1, Abcg2, Serinc3, Cystm1, Sema7a, Fkbp5, Hif3a, 1810055G02Rik, Sap18, Cd302, Tox2, Syt14, Ceacam10, Ly6c1, Serpina3i, Kdm7a,
Cyp7b1, Selp, Vars1, Tmem40, Clca3a1, Tmprss4, Ptgs1, Eda, Selenbp1, Alpl, Ctsk, Lox, Orm2, Spp1, Dpep2, Bdkrb1, Mettl21e, Srm, Parp3, Tnfaip3, Tgtp1, Pdpn, Gm16372, Lcn2, Limk1,
Pram1, Abhd17c, Tarm1, Qsox1, Prmt8, Pla1a, Rprd1a, Usp54, Il6st, Scnn1a, Ccdc122, Armcx4, Cxcl2, Lyve1, Zkscan17, Slc39a14, Tbc1d2, Hsd11b2, Rasl11a, Bcl2l1, Kcnk1, Ms4a6d, Thbs1, Susd6, Adam8

Down-regulated or lower (250):
Ypel4, Enpep, Clec3b, Atp6v1b1, Ramp1, Carinh, Mrc2, Sfxn4, Ank1, Mmut, Scn3b, Ypel1, Morn2, Gng11, Kdr, Col14a1, Bnipl, Arhgef38, Nptx1, Art4, Colq, Reps2, Nr1d1, Rgs11, Itga8,
Cd99l2, Rgs9, Cyp2f2, Disp2, Ppp1r16b, Dpysl2, Snx22, Pgm5, Tinag, Tmcc3, St13, Tbc1d30, Lix1, Glt8d2, Smim3, Itprid1, Elapor1, Igsf10, Ddc, Pygm, Bcl7a, Zmynd10, Stxbp4, Plxdc2, Rftn2,
Arhgef28, Mrps21, Klhl38, Sh3gl2, Gid4, Ccl27a, Pdlim3, Robo2, Gap43, Ccl21d, Drc10, Zbtb20, Aox3, Ppp1r16a, Ushbp1, Klk8, Antxr1, Ggcx, Grb14, Serpinh1, Aplnr, Tnfrsf19, Rad50, Pltp, Lekr1,
Grem2, Siae, Pamr1, Mamdc2, Pde5a, Pllp, Sh3glb2, Hydin, Scrn3, Prss36, BC052040, Fgfr4, Best3, Eno4, Ttc29, Crabp1, Intu, Rasgrp3, Prelp, Shld1, Tmt1a, Rph3al, S100g, Etl4, Atp2b2,
Rab26, Ogn, Arrdc3, Spon2, Tubb2b, Rnase4, Pgr, Pcolce2, Meox2, Sec16b, Hsp90ab1, Agtr1b, Ak1, Cap2, Ces2g, Dguok, Apln, Arl15, Cstdc2, Col27a1, Stbd1, Mfap5, Colec12, Astn2, Cmtm3,
Pid1, Mapt, Ank2, Shisa2, Scn3a, Fcrl2, Hsph1, Crocc, Swap70, Zfp39, Tmco1, Fbf1, Thbd, Tuba1a, Slc38a5, Emcn, Cep15, Scn7a, Gfod1, Palmd, Inpp4b, Mrps6, Six4, Ncbp2, Robo1,
Arhgap28, Cyren, Ecm2, Slc4a5, Anapc13, Rcn3, Edil3, Akap12, Cfap74, Wdr6, Echdc3, Cat, Ccdc42, Pacc1, Faim2, Dusp19, Hacd4, Ccdc90b, Tril, Scgb3a2, Dcun1d4, Armh4, Ptn, Hc, Olfml2a,
Gask1a, Dpp4, Gm10644, Mecom, H4c8, Tmem14a, Npnt, Tppp3, Cpm, Canx, Stmn2, Tmem80, Kcnk2, Lgi3, Slc25a36, Acad9, Chad, Smarca2, Tubb4a, Slc18b1, Abca8a, Myl7, Serf1, Sytl2, Mill2,
Fkbp4, Kif26b, Fam174b, Etv1, Lama3, Abcg1, Gprin3, Ces1e, Mylk3, Pcdh12, Efcc1, Gkn3, Rec8, P4ha1, Arhgef19, Krt23, Plekha6, Vpreb3, Ccl21a, Col6a3, Myh10, Synm, Cd209c, Samd12, Ankrd65,
Alkbh7, Nap1l3, Mpv17, Abi3bp, Nkg7, Fam20a, Ascc1, Arsk, Fbln5, Ptprm, Entpd8, Negr1, Cma1, Colgalt2, Ttc3, Islr, Naalad2, Sema4f, Frmpd1, Nckap5, Gvin2, Cd59a, Hspa4l, Lrat, Plekha4
